Organism: Homo sapiens
Source: Enrichr library RNAseq Automatic GEO Signatures Human
Set type: genes differentially expressed between conditions of a GEO RNA-seq study

Up-regulated or higher (250):
SLC6A12, VSTM5, TSPOAP1, DGLUCY, RGS4, CPA4, IFI27, VSTM4, CTC-295J13.3, TF, DDO, JAKMIP3, MSX2, SP110, ORM2, SEMA5B, VTN, IKZF1, FGG, PAX8, TTYH2, PDE9A, GRIP2, CNNM1, ITIH3,
NALCN, BTG2, OAS1, FGR, ADAMTSL2, CHI3L1, ABCA4, AHSG, PGBD5, CHRM1, INPP5D, L3MBTL4, PRIMA1, PREX1, CLYBL, MINAR1, ATP2B2, ARHGEF4, PAPPA, GHR, RASL10B, PTPRM, EGR3, CD70, SOX8,
VIL1, LRRC23, SLITRK2, FCGR2C, TMEM178B, CHST9, PSORS1C2, PTGS1, LBH, KCNAB2, TNFSF15, GATA4, FGB, PIGR, SSPOP, CPXM2, AC097374.2, ITIH4, PGLYRP4, TOX2, ACKR3, RP5-1065J22.4, RPL32P3, ATP6AP1L, GPRC5C,
CEP44, ADAMTS15, SELE, TRIM10, ALOX12P2, EPHB1, MSMB, PRDM16, IRX6, C2, KCNA5, IL17REL, PACRGL, GALNT14, DEPTOR, SLIT3, MCHR1, AC145212.2, APOL3, AMBP, C1QL2, SLC24A3, TACR1, F2, PPFIA4,
HNMT, NDRG2, NHSL2, HPSE2, CCN4, KCNK5, PATL2, KCNH2, ADRA2A, GABRP, BX004987.1, MAGEB4, RP11-260N14.1, VN2R17P, CFAP45, NLRP2, C4B, GATA3, PLG, XYLT1, RTP4, TPRXL, STON1, PLA2G6, AOC1,
RP11-259G18.2, MYBPC1, ALX4, SP140L, HEY2, VASH2, GTF2IRD2, PTCH1, APOB, CARD14, LMF1, KRT13, SLAMF1, BATF2, HP, ARHGAP30, SLC17A9, FAM167A, SORCS1, ELMO1, COL23A1, TMEM176B, ITGAM, SELENBP1, MAT1A,
DPT, TRIM68, ZNF608, MAPK10, APOBEC3G, ACSL6, IQSEC3, ECEL1P3, ZNF280A, LRRC32, ZNF597, TMTC1, KIT, PCDHB14, SLC13A3, RPRM, TBX19, ACSS1, OAS3, DAAM2, TSNARE1, FMOD, EMX1, ZDHHC11B, LGALS9,
INHA, ETFB, TRIM22, CLDN8, NKX2-5, OLFM1, FGA, SLC12A1, RP11-706C16.13, BCAN, RP11-496I2.5, ADCY5, BAALC, SMTNL2, GLDN, PRSS21, APOBEC3H, RP11-467J12.4, DRC11, ADA, FABP1, FAM86DP, BCL11B, THBS2, SORCS2,
RTL5, VIPR2, POU5F1B, GDF10, MUC5B, CDH4, SEMA4A, SERPINF2, PTN, C10orf143, FCGR2B, HTRA3, CRP, CLEC7A, NLRP1, EPHB6, GIMAP2, KCNMA1, RP11-64B16.2, APOA2, ALB, ENPP2, PRSS1, VSIG10L, HPN,
PCDHGA9, AFF2, TMEM176A, FAM78A, RBM17P4, MAFB, TRIM15, FAM27E3, SLCO1A2, ITGA9, IFT27, HSD17B4, CES3, EPHX2, AQP9, ROS1, LAMB4, RP11-384K6.6, MYH3, IQCK, PTPRE, PTCHD4, TOX3, TNFRSF1B, RHOXF2B

Down-regulated or lower (250):
ABCA3, ABHD6, ABHD8, AC234582.2, ADAMTSL5, ADGRG5, ADIRF, ADRA1B, AFAP1L1, AKR1B1, AMIGO2, ANKRD1, ANKRD34B, ANKRD63, ANPEP, ANTXR2, APLP1, ARHGAP23, ARMCX2, ASPNAT, ATP6V0E2, AXL, B3GNT3, BCAM, BEX4,
BHMT2, BMP1, BMP4, BMP8B, BOK, BRSK2, BUB1B-PAK6, C1QL1, C2orf72, CA3, CAMK1, CAMK2N1, CARMIL2, CBARP, CBX6, CCDC85A, CCKBR, CCNYL1, CERS1, CHST11, CHST7, CLIC3, CMTM3, CNKSR2, COL1A1,
COL1A2, COL7A1, COL8A2, CRYBG2, CSPG5, CST6, CYP26A1, CYP2S1, DCHS1, DHH, DKK3, DNAJC12, DOCK11, DPYSL5, DUOXA1, EFNA2, ENO2, EPGN, ESX1, ETV5, F8A1, FAM53A, FAP, FBXL16, FBXL7,
FERMT1, FEZ1, FMNL1, FN1, FN3K, FOXE1, FOXI3, FOXL2, FOXQ1, FRMD5, FSCN1P1, FSD1, FUCA1, GALR2, GIPC2, GIPC3, GLS2, GLT8D2, GNG11, GPR176, GPR27, GPR39, GRIN3B, HABP4, HAP1,
HCN2, HES6, HMX3, HOXA10, HOXA3, HOXA7, HSD17B11, HSD17B14, HTR1D, IGFBP6, IGFBPL1, INA, ISM1, KANK2, KCNH3, KCNMB4, KHK, KIF26A, KIF5A, KISS1R, L1CAM, LARGE2, LAT2, LHX2, LHX6,
LMNTD2, LMTK3, LRCH2, LTBP2, LTBP4, LTK, LUM, MAFA, MAGEA6, MAMSTR, MAP7D2, MCAM, MGLL, MICB, MLNR, MMP17, MMP25, MSI1, MT1A, NAGA, NAGS, NCF2, NGEF, NID2, NIPA1,
NKX1-2, NKX2-1, NKX6-1, NPAS1, NPBWR1, NPY4R, NPY4R2, NRIP3, NT5E, NTN4, OLFML2A, OSBP2, OXCT2, OXTR, P3H3, PALD1, PALM, PCDH19, PCDHB5, PCSK1N, PDGFB, PGR, PHETA2, PLAU, PLCB2,
PLCD3, PPM1E, PPP2R2C, PRPH, PRR15, PRSS22, PTGER2, PWWP3B, QRFPR, RASA4DP, RASL12, RBM24, RECK, REEP2, RGL3, RHEBL1, RHOF, RNF128, RP11-566K11.2, RP11-96O20.4, RTN2, RTN4R, RUNX2, SCN1B, SCNN1A,
SEMA6B, SERPINB8, SERPING1, SEZ6L2, SGPP2, SH3BGRL2, SHROOM2, SLC10A4, SLC16A2, SLC22A17, SLC48A1, SLC6A15, SNAI1, SNX24, SOWAHB, SP5, SPON2, SRPX, STEAP1B, STK32C, STX1A, STXBP1, SULT2B1, SUN3, SUSD5,
SYNGR3, SYT1, TBC1D2, TESC, TFPI2, TGFB1I1, TGFBR3L, THSD1, TLX3, TMEM200B, TMEM59L, TMPRSS11E, TNS4, TRIM43, TSPAN2, VAV1, WNT10A, WNT10B, WNT7B, WNT9A, XK, ZACN, ZNF319, ZNF48, ZNF503

Gene list: Patient-Derived Xenograft Culture-Transplant Investigation GSE153887 1
Study: GSE153887
